CP21R7_KATO III
Homo sapiens, Harmonizome dataset Tahoe Therapeutics Tahoe 100M Perturbation Atlas

CP21R7 perturbation in KATO III cell line (Tahoe Therapeutics)

Set type: drug perturbation
Association: gene-drug perturbation associations by differential expression of gene following drug perturbation
Measurement: gene expression by RNA-seq

Increased expression (100):
- TMSB10 (thymosin beta 10)
- HSP90B1 (heat shock protein 90 beta family member 1)
- HSP90AA1 (heat shock protein 90 alpha family class A member 1)
- GAPDH (glyceraldehyde-3-phosphate dehydrogenase)
- B2M (beta-2-microglobulin)
- PTMA (prothymosin alpha)
- FTL (ferritin light chain)
- KRT18 (keratin 18)
- EIF1 (eukaryotic translation initiation factor 1)
- RPS6 (ribosomal protein S6)
- ENO1 (enolase 1)
- RPL23 (ribosomal protein L23)
- PKM (pyruvate kinase M1/2)
- HSP90AB1 (heat shock protein 90 alpha family class B member 1)
- RPL35A (ribosomal protein L35a)
- S100A6 (S100 calcium binding protein A6)
- RPS3 (ribosomal protein S3)
- RPS19 (ribosomal protein S19)
- ANXA1 (annexin A1)
- CEACAM5 (CEA cell adhesion molecule 5)
- EMP1 (epithelial membrane protein 1)
- TMC5 (transmembrane channel like 5)
- RPLP1 (ribosomal protein lateral stalk subunit P1)
- LOC112694756 (uncharaterized LOC112694756)
- FTH1 (ferritin heavy chain 1)
- PGK1 (phosphoglycerate kinase 1)
- RPS8 (ribosomal protein S8)
- S100P (S100 calcium binding protein P)
- POTEF (POTE ankyrin domain family member F)
- GARS1 (glycyl-tRNA synthetase 1)
- GOLGA4 (golgin A4)
- IFI27 (interferon alpha inducible protein 27)
- PABPC1 (poly(A) binding protein cytoplasmic 1)
- PDIA6 (protein disulfide isomerase family A member 6)
- S100A9 (S100 calcium binding protein A9)
- SLC38A1 (solute carrier family 38 member 1)
- TPT1 (tumor protein, translationally-controlled 1)
- RPL26 (ribosomal protein L26)
- RPS12 (ribosomal protein S12)
- CALR (calreticulin)
- HLA-A (major histocompatibility complex, class I, A)
- LIMA1 (LIM domain and actin binding 1)
- KRT8 (keratin 8)
- RPS25 (ribosomal protein S25)
- P4HB (prolyl 4-hydroxylase subunit beta)
- RPL12 (ribosomal protein L12)
- IFITM3 (interferon induced transmembrane protein 3)
- AGR2 (anterior gradient 2, protein disulphide isomerase family member)
- RPS16 (ribosomal protein S16)
- PSMA7 (proteasome 20S subunit alpha 7)
- RPL19 (ribosomal protein L19)
- ERO1A (endoplasmic reticulum oxidoreductase 1 alpha)
- S100A10 (S100 calcium binding protein A10)
- TAX1BP1 (Tax1 binding protein 1)
- PPDPF (pancreatic progenitor cell differentiation and proliferation factor)
- EZR (ezrin)
- S100A11 (S100 calcium binding protein A11)
- LOC102724023 (glutamine amidotransferase class 1 domain containing 3B)
- P4HA1 (prolyl 4-hydroxylase subunit alpha 1)
- RPS17 (ribosomal protein S17)
- TPM4 (tropomyosin 4)
- DSTN (destrin, actin depolymerizing factor)
- LDHA (lactate dehydrogenase A)
- AGR3 (anterior gradient 3, protein disulphide isomerase family member)
- PDIA3 (protein disulfide isomerase family A member 3)
- RPS4X (ribosomal protein S4 X-linked)
- RPL18 (ribosomal protein L18)
- RPL37A (ribosomal protein L37a)
- LCN2 (lipocalin 2)
- ATP1B1 (ATPase Na+/K+ transporting subunit beta 1)
- RPL7 (ribosomal protein L7)
- YWHAB (tyrosine 3-monooxygenase/tryptophan 5-monooxygenase activation protein beta)
- SET (SET nuclear proto-oncogene)
- PTPN12 (protein tyrosine phosphatase non-receptor type 12)
- IFI6 (interferon alpha inducible protein 6)
- AKAP9 (A-kinase anchoring protein 9)
- KRT19 (keratin 19)
- PPP1R15A (protein phosphatase 1 regulatory subunit 15A)
- RBCK1 (RANBP2-type and C3HC4-type zinc finger containing 1)
- GSTP1 (glutathione S-transferase pi 1)
- SEPTIN9 (septin 9)
- CHCHD2 (coiled-coil-helix-coiled-coil-helix domain containing 2)
- CALM2 (calmodulin 2)
- CLDN7 (claudin 7)
- RPL35 (ribosomal protein L35)
- KTN1 (kinectin 1)
- RPS27 (ribosomal protein S27)
- RPL7A (ribosomal protein L7a)
- RPL17-C18orf32 (RPL17-C18orf32 readthrough)
- RPL36A (ribosomal protein L36a)
- RPL34 (ribosomal protein L34)
- HSPD1 (heat shock protein family D (Hsp60) member 1)
- COXFA4 (cytochrome c oxidase associated subunit FA4)
- RPS14 (ribosomal protein S14)
- HMGA1 (high mobility group AT-hook 1)
- MYL12B (myosin light chain 12B)
- HYOU1 (hypoxia up-regulated 1)
- EIF2S2 (eukaryotic translation initiation factor 2 subunit beta)
- FOS (Fos proto-oncogene, AP-1 transcription factor subunit)
- RPL8 (ribosomal protein L8)

Decreased expression (100):
- FGFR2 (fibroblast growth factor receptor 2)
- GMDS (GDP-mannose 4,6-dehydratase)
- NPSR1 (neuropeptide S receptor 1)
- CEMIP (cell migration inducing hyaluronidase 1)
- ATF7IP2 (activating transcription factor 7 interacting protein 2)
- SAMD12 (sterile alpha motif domain containing 12)
- RUNX1 (RUNX family transcription factor 1)
- ATXN1 (ataxin 1)
- AHR (aryl hydrocarbon receptor)
- AHNAK (AHNAK nucleoprotein)
- PTPRK (protein tyrosine phosphatase receptor type K)
- IMMP2L (inner mitochondrial membrane peptidase subunit 2)
- INTS6 (integrator complex subunit 6)
- TRPS1 (transcriptional repressor GATA binding 1)
- AGAP1 (ArfGAP with GTPase domain, ankyrin repeat and PH domain 1)
- HSPA5 (heat shock protein family A (Hsp70) member 5)
- MECOM (MDS1 and EVI1 complex locus)
- SLCO1B3-SLCO1B7 (SLCO1B3-SLCO1B7 readthrough)
- RAD51B (RAD51 paralog B)
- POF1B (POF1B actin binding protein)
- PRKCA (protein kinase C alpha)
- RNF213 (ring finger protein 213)
- TANC1 (tetratricopeptide repeat, ankyrin repeat and coiled-coil containing 1)
- H1-0 (H1.0 linker histone)
- TFRC (transferrin receptor)
- SYNE2 (spectrin repeat containing nuclear envelope protein 2)
- CYP3A5 (cytochrome P450 family 3 subfamily A member 5)
- DSPP (dentin sialophosphoprotein)
- MTUS1 (microtubule associated scaffold protein 1)
- ANO1 (anoctamin 1)
- PATJ (PATJ crumbs cell polarity complex component)
- HSD17B12 (hydroxysteroid 17-beta dehydrogenase 12)
- CNKSR3 (CNKSR family member 3)
- IFRD1 (interferon related developmental regulator 1)
- CAPN8 (calpain 8)
- SPIDR (scaffold protein involved in DNA repair)
- YAP1 (Yes1 associated transcriptional regulator)
- SP100 (SP100 nuclear body protein)
- EHBP1 (EH domain binding protein 1)
- LPP (LIM domain containing preferred translocation partner in lipoma)
- KLF5 (KLF transcription factor 5)
- CEACAM6 (CEA cell adhesion molecule 6)
- EZH2 (enhancer of zeste 2 polycomb repressive complex 2 subunit)
- NF1 (neurofibromin 1)
- EXOC4 (exocyst complex component 4)
- TNS3 (tensin 3)
- GPHN (gephyrin)
- ECT2 (epithelial cell transforming 2)
- MAML2 (mastermind like transcriptional coactivator 2)
- ETV6 (ETS variant transcription factor 6)
- PRELID2 (PRELI domain containing 2)
- VTI1A (vesicle transport through interaction with t-SNAREs 1A)
- CEMIP2 (cell migration inducing hyaluronidase 2)
- POLA1 (DNA polymerase alpha 1, catalytic subunit)
- COBL (cordon-bleu WH2 repeat protein)
- CTBP2 (C-terminal binding protein 2)
- ARHGAP32 (Rho GTPase activating protein 32)
- NEDD4L (NEDD4 like E3 ubiquitin protein ligase)
- NR6A1 (nuclear receptor subfamily 6 group A member 1)
- AXIN2 (axin 2)
- DIAPH2 (diaphanous related formin 2)
- FOXO3 (forkhead box O3)
- KLHL29 (kelch like family member 29)
- SLC12A2 (solute carrier family 12 member 2)
- ZC3H12B (zinc finger CCCH-type containing 12B)
- TBL1XR1 (TBL1X/Y related 1)
- PPP1R10 (protein phosphatase 1 regulatory subunit 10)
- SUPT3H (SPT3 homolog, SAGA and STAGA complex component)
- TJP1 (tight junction protein 1)
- TRAPPC9 (trafficking protein particle complex subunit 9)
- NCOA7 (nuclear receptor coactivator 7)
- TBC1D22A (TBC1 domain family member 22A)
- MACC1 (MET transcriptional regulator MACC1)
- FNIP1 (folliculin interacting protein 1)
- SPTAN1 (spectrin alpha, non-erythrocytic 1)
- CATSPERB (catsper channel auxiliary subunit beta)
- WARS1 (tryptophanyl-tRNA synthetase 1)
- MED13 (mediator complex subunit 13)
- ALCAM (activated leukocyte cell adhesion molecule)
- EYA2 (EYA transcriptional coactivator and phosphatase 2)
- ZSWIM6 (zinc finger SWIM-type containing 6)
- ACACA (acetyl-CoA carboxylase alpha)
- MTAP (methylthioadenosine phosphorylase)
- TAS2R14 (taste 2 receptor member 14)
- XAF1 (XIAP associated factor 1)
- RTN3 (reticulon 3)
- AEBP2 (AE binding protein 2)
- DENND1A (DENN domain containing 1A)
- CENPP (centromere protein P)
- SLC6A14 (solute carrier family 6 member 14)
- HNRNPA2B1 (heterogeneous nuclear ribonucleoprotein A2/B1)
- ANKRD10 (ankyrin repeat domain 10)
- VCL (vinculin)
- CDK13 (cyclin dependent kinase 13)
- FAF1 (Fas associated factor 1)
- NUPR1 (nuclear protein 1, transcriptional regulator)
- PHF14 (PHD finger protein 14)
- PLEKHA5 (pleckstrin homology domain containing A5)
- CADPS2 (calcium dependent secretion activator 2)
- UGGT2 (UDP-glucose glycoprotein glucosyltransferase 2)
